Organism: Homo sapiens
Source: CM4AI KOLF21J CRISPRi Gene Perturbation Atlas, Harmonizome

Up-regulated genes (258):
ABCA10 ABCG4 ABHD1 ADAMTS9 ADGRD1 ADORA2B ADPRH AKAP3 ALAS2 ANKRD30A ANKS4B AQP1 AQP3 ARHGAP15 ARX ASB15 ATM ATOH7 ATXN7L3 AVPR1B BMP10 BRDT BTNL2 C10orf105 C15orf62
C1orf146 C1QTNF9B C5orf46 C7 CABIN1 CAPN11 CATSPERT CCDC121 CCDC192 CCN5 CCNB3 CD34 CD8B CDH22 CDHR4 CERS3 CFAP299 CFAP69 CIMIP7 CLEC4G CLEC6A CNTFR COL15A1 CPLX1 CPLX3
CPNE5 CRYGN CST1 CSTA CTAGE9 CTSF CTXN2 CTXND1 CYP2E1 CYP2R1 DCAF4 DEFB107B DES DLK1 DMRT1 DMRTC1 DNAH12 DRD3 DUSP8 DYDC1 EDN1 EMP1 ENPP6 EOLA1 ETNPPL
EZHIP FAM209B FAM240C FCER1G FKRP FOXP3 FXYD3 GABPB2 GABRA4 GALNTL5 GATA2 GBA3 GBP4 GDF5 GGN GLIS1 GNAT1 GPR12 GPR146 GPR18 GPR50 GPR55 GPR6 GPR68 GRAP2
GRAPL GRPEL1 GTF2H2C GUCY2D H2AX H2BC3 HEATR9 HES3 HHIPL1 HK3 HLA-DRB5 HRH2 HSD17B13 IBSP IGIP IL31RA IL5 ILDR2 ISX KCNE2 KCNH3 KCNMB1 KCNS1 KIF4B KISS1
KLF2 KRT15 LANCL3 LCNL1 LGALS7B LMBRD2 LMOD3 LOC122526780 LOC124902436 LRIT1 LRRC15 LRRC32 LRRC43 LRRIQ3 LRRN4CL LY6G6C MBNL1 MBOAT4 METRN MIA2 MPO MPV17 MRS2 MYPN NOD2
NOTCH2NLR NOX3 NPIPA9 NR2F1 NUDT18 OLAH OPRM1 OR10A4 OR1L6 OR6J1 OTUD6A OXT PABPC1L2A PAGE4 PARVG PAX5 PBOV1 PCDH19 PCDHAC2 PCDHB11 PCDHB13 PCDHGA2 PCDHGB4 PDC PGAM2
PGR PLA2G12B PLEK2 PLK5 PPOX PPP3CA PRDM6 PRKCG PRKCI PROB1 PTGDS PTPRQ PXDNL RAB19 RAD51AP2 RARRES1 RETNLB RGPD1 RHOF RIPOR3 RNF10 ROPN1B RSAD2 RTL9 RTN3
SACK1A SAP30 SCGB1A1 SCN2B SECTM1 SERPINA5 SERPIND1 SERPINI2 SFTPB SKAP2 SLAMF1 SLC2A9 SLC37A3 SLC46A1 SMIM36 SMIM38 SOWAHD SPACDR SPMIP10 SPMIP9 TAS1R1 TAS2R46 TASOR TBPL1 TCHH
TGM2 THEM4 TMEM102 TMEM176A TMPPE TNFRSF9 TNFSF4 TNMD TRIM15 TRIML1 TRMT10B TRPM1 TTC36 TTPA UBE2I UBXN1 UGT2B4 ULK1 UROC1 VPS37C VSTM2L YIPF4 ZACN ZAR1L ZBTB4
ZC3H11A ZCCHC12 ZNF12 ZNF343 ZNF492 ZNF541 ZNF584 ZNF831

Silenced gene: LINGO1
